# CPC002 VCAP 6H-r(+)-6-bromo-apb-10.0

Organism: Homo sapiens
Source: Enrichr library LINCS L1000 Chem Pert
Set type: genes differentially expressed after treatment with a drug or compound
Resource: https://clue.io/

Up-regulated or higher (33):
- ZP2 (zona pellucida glycoprotein 2)
- HESX1 (HESX homeobox 1)
- KLHL35 (kelch like family member 35)
- PKIG (cAMP-dependent protein kinase inhibitor gamma)
- ADAM23 (ADAM metallopeptidase domain 23)
- BBS4 (Bardet-Biedl syndrome 4)
- CLBA1 (clathrin binding box of aftiphilin containing 1)
- CA4 (carbonic anhydrase 4)
- KDM4A (lysine demethylase 4A)
- NUP214 (nucleoporin 214)
- ZNRF4 (zinc and ring finger 4)
- CD164 (CD164 molecule)
- ABCA6 (ATP binding cassette subfamily A member 6)
- IL16 (interleukin 16)
- ABCA5 (ATP binding cassette subfamily A member 5)
- MEAK7 (MTOR associated protein MEAK7)
- ZNF93 (zinc finger protein 93)
- TLCD3A (TLC domain containing 3A)
- POLR1HASP (POLR1H antisense, pseudogene)
- PPP1R17 (protein phosphatase 1 regulatory subunit 17)
- ZNF839 (zinc finger protein 839)
- PPP1R14B (protein phosphatase 1 regulatory inhibitor subunit 14B)
- ITGBL1 (integrin subunit beta like 1)
- ADRA1A (adrenoceptor alpha 1A)
- TFEB (transcription factor EB)
- CEP104 (centrosomal protein 104)
- ZRSR2 (zinc finger CCCH-type, RNA binding motif and serine/arginine rich 2)
- SNHG20 (small nucleolar RNA host gene 20)
- ZPBP (zona pellucida binding protein)
- PTMA (prothymosin alpha)
- ZNHIT1 (zinc finger HIT-type containing 1)
- ZNF84 (zinc finger protein 84)
- CEP164 (centrosomal protein 164)

Down-regulated or lower (36):
- CDK2 (cyclin dependent kinase 2)
- APMAP (adipocyte plasma membrane associated protein)
- MIR9-1HG (MIR9-1 host gene)
- HECW1 (HECT, C2 and WW domain containing E3 ubiquitin protein ligase 1)
- CD163 (CD163 molecule)
- ARHGAP35 (Rho GTPase activating protein 35)
- BAD (BCL2 associated agonist of cell death)
- FASTKD1 (FASTK mitochondrial RNA regulator 1)
- DPT (dermatopontin)
- AK2 (adenylate kinase 2)
- PLSCR1 (phospholipid scramblase 1)
- ARL3 (ARF like GTPase 3)
- PMM2 (phosphomannomutase 2)
- CLN5 (CLN5 lysosomal BMP synthase)
- CDC14B (cell division cycle 14B)
- LHFPL6 (LHFPL tetraspan subfamily member 6)
- OLFML2B (olfactomedin like 2B)
- DNAJC9 (DnaJ heat shock protein family (Hsp40) member C9)
- FAM120A (family with sequence similarity 120 member A)
- GUCY1B1 (guanylate cyclase 1 soluble subunit beta 1)
- ACADL (acyl-CoA dehydrogenase long chain)
- TIMM17B (translocase of inner mitochondrial membrane 17B)
- GATA3 (GATA binding protein 3)
- HLA-DRA (major histocompatibility complex, class II, DR alpha)
- TMEM230 (transmembrane protein 230)
- PIGB (phosphatidylinositol glycan anchor biosynthesis class B)
- ENPP1 (ectonucleotide pyrophosphatase/phosphodiesterase 1)
- CCND3 (cyclin D3)
- NRIP1 (nuclear receptor interacting protein 1)
- DUSP3 (dual specificity phosphatase 3)
- KIF18B (kinesin family member 18B)
- ANXA11 (annexin A11)
- NAXD (NAD(P)HX dehydratase)
- SCARB1 (scavenger receptor class B member 1)
- EVPL (envoplakin)
- EID1 (EP300 interacting inhibitor of differentiation 1)
